Organism: Homo sapiens
Source: Harmonizome dataset Tahoe Therapeutics Tahoe 100M Perturbation Atlas
Set type: drug perturbation
Association: gene-drug perturbation associations by differential expression of gene following drug perturbation
Measurement: gene expression by RNA-seq

Increased expression (100):
PDE4D, SERPINE1, FTH1, THSD4, IGFBP3, SPTBN1, GRB10, RNF213, UACA, ITGA2, SOD2, AKAP12, NAV2, VIM, CD55, PTPRJ, GPRC5A, FNDC3B, EFNA5, KIRREL3, CDH4, AKT3, TNS1, AUTS2, EGFR,
KLF7, TANC2, RND3, KDM7A, FMNL2, GPC6, BASP1, DAPK1, LTBP4, STAT1, BHLHE40, EPAS1, RIGI, PLSCR1, TAPBP, NRIP1, TBC1D22A, ABCA1, ZFP36L1, PHLDB2, C1D, ZFP36, ABTB3, KLF6, AHNAK2,
LOXL2, EIF2AK2, DST, RB1CC1, PARP14, DDX60L, RAD51B, AHNAK, CMIP, FLNB, PCBP2, VPS13C, SHB, SYNE2, SPOCK1, LIMCH1, OPTN, MSI2, USP47, RHCG, ANO6, HNRNPA1, FNIP1, TGFBR1, HMGA2,
LHFPL2, DYNC1H1, DOCK5, SLCO1B3, SP100, SCD, SHANK2, KIF16B, DIAPH2, TBC1D5, IGFBP4, CDC42BPB, ZFHX3, ASAP1, MCTP1, SH3KBP1, BACE2, FLNA, MYO1E, LAMB3, PDLIM5, BNC2, PARP4, PMEPA1, IRAK2

Decreased expression (100):
GAPDH TMSB10 ACTG1 FTL ASPH RPS6 MT2A RPLP1 TXNRD1 TM4SF1 RPS19 STC1 TPT1 PABPC1 RPS16 HSP90B1 KYNU MYH9 PTMA RPS8 RPS2 PKM EIF1 NAP1L1 TNIP1
RPL26 TOP2A RPS27A RPL19 ALDH1A1 EEF2 RPL28 RPS13 RPS5 RPL7A RPS24 CSGALNACT1 PLEC ATP1B1 GOLGA4 RPL23 RPL31 AKR1C2 NAMPT RPL37A RPL8 ITGB1 RPL12 MDM2 HSP90AA1
TRIO USP3 KRT81 RPS23 RPS11 HSP90AB1 RPL35 BIRC6 RPLP0 S100A10 RPS17 UBC NPM1 CALM2 RPL9 RPL36A LOC112694756 MSN NEDD4 MKLN1 RPL32 NDRG1 RPLP2 SIPA1L3 HSPD1
RPS12 AP2B1 RPS27 SPAG9 RPL3 MT1X KCTD9 WDR43 RPL38 ARL6IP1 PRRC2C RPS21 RPS25 RPS29 RPL11 SEMA3C WWC1 LMNA ACTR2 NME2 EREG YWHAE MKI67 SETD5 ENO1

Set: Larotrectinib sulfate_A549
Larotrectinib sulfate perturbation in A549 cell line (Tahoe Therapeutics)
